# Por DELETION mouse GSE1468 sample 267

Organism: Mus musculus
Source: Enrichr library Gene Perturbations from GEO
Set type: genes differentially expressed after knockdown, knockout, mutation or overexpression of the named gene
Resource: http://www.ncbi.nlm.nih.gov/geo/

Up-regulated or higher (276):
Hsp90b1, Igkv6-23, Ccl9, Vnn1, Lss, Cyp3a25, Msrb1, Krtcap2, Rpl34, Dbi, Rpl23a, Pon1, Aldh1a7, Rps19, Cebpb, Sec61g, Ppib, Rps11, Tmsb10, Rsrp1, S100a10, Lyz2, Cel, Slc25a15, Cyp3a16,
Aqp8, Abcc3, Capns1, Aco2, Ctsl, Rpl41, Cstb, Fdft1, Eng, Apoc1, Raet1a, Rps28, Rps16-ps2, Prnp, Mt2, Pltp, H2-D1, Eci1, Ociad1, Tmed3, Gstm2, Gstm1, Krt18, Hmox1, Fdx1,
Cpt1a, Cyp2c50, Fth1, Ugdh, Sec61a1, Fggy, Mcfd2, Eef1a1, Cyb5a, Clps, Tmem97, Hint2, Arfgap2, Mknk2, Cyp8b1, Fkbp11, H2-K2, Sec61b, Plin2, Pcbd1, Rpl22l1, Hspa1b, Pla2g12a, Suclg2, Rpl7a,
Tmem205, Gcdh, Rps18-ps6, Ctss, Idi1, Csad, Rpl10, Rps10, Hsd17b12, Uqcrq, Cyp4a14, Phyh, Mpeg1, Gstm3, Ang, Tcn2, Msmo1, Cox17, Slc39a7, Ldlr, Cyp2a5, Serpina6, Gpx4, Apoa2, Prss3b,
Eif1, Bsg, Cox7b, Cyp4a10, Rbp1, Dnaja1, Mir686, Try10, Tmem176a, Scd2, Elovl6, S100a11, Amy2a5, Myl12b, Cyp3a11, Ubc, Esd, Orm2, Por, Ndufa7, H2-Q7, Hspa5, Fos, Aldh3a2, Hpx,
Acaa1a, Slc38a4, Zg16, Cyp2b10, Smim14, Nnmt, Fga, Inmt, Egr1, Gaa, Ctrb1, Rdh11, Reep6, Fdps, Tubb2a, Gck, Bckdhb, Cyp2c29, Aldh1a1, Rpl36, LOC100048884, Cyp3a13, Cela2a, Dnajb1, Ssr3,
Anxa5, Rpl19, Cela1, Prss2, Cyp2c38, Acsl5, Prdx6, Tubb3, Plk3, Sar1b, Sec11a, Hmgn1, Cox7c, Mt1, Cyp7a1, Atox1, Dcn, Hp, Dhrs7, Serpina1b, Mup1, Cope, Rplp1, Elovl5, Ppp2r1a,
Tmsb4x, Zfp36, Krt8, Psap, Ctsd, Hsd17b4, C1qa, Actb, Alas1, Oat, Apoa5, Hspa8, Rnase4, Pfkfb1, H2-Aa, Wfdc21, Plbd1, Psmd8, C1qc, Pgrmc1, Saraf, Akr1a1, Slc25a10, Hsph1, Psma6,
Ostc, Creg1, Dynll1, Uqcr10, Apoc2, Rpl13, Bkgd, Anxa2, Gm15772, Rps5, Aqp9, Rtn4, Manf, Ubb, Hsp90ab1, Rps24, Cst3, Cd74, P2rx4, Pex11a, Bhmt, B2m, Hadhb, Cyp1a2, Lcn2,
Dnaaf10, Cd1d2, Lgals1, Apoa1, Mgst1, Slc35b1, Actg1, Upp2, Csrp2, Bud31, Cyp2c39, Ftl1-ps2, Hmgcs1, G0s2, Idh2, Fabp5, Morf4l2, Saa2, Ugt2b34, AW112010, Cmbl, Asns, Tmem176b, Try5, Rplp0,
Igfbp1, Serpina3n, Ugt1a10, Tpt1, Stard10, Cs, Spp1, Errfi1, Serpina1e, Ephx1, Uqcr11, H1f2, Chpt1, Apoa4, Rpl28, Acaa1b, Micos10, Hk1, G6pc1, Amy2a4, Atp5mk, H3c14, Serpina1a, Prdx3, Ca3,
Entpd5

Down-regulated or lower (324):
0610005C13Rik, 2210419D22Rik, Aadac, Aamp, Abcd3, Abcg2, Acaa2, Acsl1, Adh1, Adh5, Adipor2, Afm, Agt, Ahcy, Ahcyl1, Ahsg, Aifm1, Ak2, Ak4, Akr1c13, Akr1c6, Alas2, Aldh2, Aldob, Ambp,
Apob, Apoc4, Apof, Apoh, Apom, Arf1, Arg1, Arpc2, Tat, Atf5, Atp1a1, Atp5mj, Atp6v0c, Aup1, Bhlhe40, C3, C4a, C8g, C9, Ca8, Cd164, Cdk2ap1, Cdo1, Ceacam1, Cebpa,
Ces1c, Cfhr1, Cfhr2, Cfhr4, Cfi, Chd4, Cideb, Clptm1, Cnn3, Cog6, Col18a1, Comt, Cox6c, Cp, Cps1, Scp2, Ctnnb1, Ctsh, Cxxc1, Cyp2c67, Cyp2c70, Cyp2d10, Cyp2d12, Cyp2d26, Cyp2e1,
Cyp2f2, Cyp4v3, Cyp7b1, Dbp, Dct, Ddt, Dhrs1, Dsg2, Dusp1, Dynll2, Eci2, Eef2, Egfr, Ei24, Eif2s3x, Eif3c, Eif4ebp2, Eif5, Elovl2, Ephx2, Epn1, Ero1b, Etfb, F12, F2,
F5, F7, F9, Fabp1, Fah, Fam120a, Fgb, Fgg, Furin, Fxyd1, Gabarapl1, Gc, Gclc, Gclm, Ghr, Gjb1, Glo1, Gm11847, GM19491, Gm2a, Gnai3, Gne, Gpi1, Grcc10, Grhpr,
Gsk3a, Gspt1, Gstp1, Gstz1, H6pd, Hagh, Hal, Hamp, Hba-a1, Hbb-b1, Hbb-b2, Hc, Hdgf, Herpud1, Hes6, Hgfac, Hmgcs2, Hpn, Hsd11b1, Hsd3b2, Hsd3b5, Hspd1, Id2, Ifi27, Ifitm3,
Igf1, Igfbp4, Iigp1, Inhbc, Inhca, Isoc1, Itih1, Itih2, Itih3, Itih4, Bri3, Jtb, Keg1, Klf10, Kng1, Kyat3, Lamp1, Lcat, Ldha, Lgals9, Lifr, Lonp2, Lrg1, Lrp1, Lrpprc,
MARC2, Marchf5, Marveld1, Mid1ip1, Mlf2, Morf4l1, Mpc2, Mtch2, Mug1, Mug2, Mug3-ps, Mup3, Mup4, Mup5, Naa60, Nat8f1, Ndrg2, Ndufa9, Ndufb3, Ndufs2, Ndufv1, Nfix, Ngef, Nherf1, Nipsnap1,
Nit2, Nr2f6, Hrg, Oaz1-ps, Otc, Pah, Park7, Pck1, Pcyt2, Pdcd4, Pdha1, Pdhb, Pemt, Perp, Phlda1, Pigr, Pipox, Pisd, Plg, Pnp, Rbp4, Pomp, Ppara, Ppia, Prdx4,
Proc, Prodh2, Psma3, Ptma, Ptms, Pttg1ip, Pxmp2, Pzp2, Qdpr, Rab5c, Rab9, Rac1, Raf1, Rarres2, Rbbp4, Rcl1, Rdh7, Retreg2, Rgn, Rmnd5a, Rnasek, Rnaset2a, Rnf167, Rpl37, Rpl5,
Rpl8, Rps17, Rrbp1, S100a13, Saa4, Sardh, Scamp1, Scarb1, Sdhc, Sdhd, Selenot, Sephs2, Serpina12, Serpina1c, Serpina3c, Serpinc1, Serpind1, Serpinf1, Serpinf2, Serping1, Slc10a1, Slc22a1, Slc22a28, Slc25a17, Slc25a39,
Slc27a5, Slc2a2, Slc37a4, Slc66a2, Slc6a13, Snrpb, Sprr1b, Sptbn2, Srebf1, Srsf5, Sun2, Svil, Tars1, Tdo2, Tef, Tle5, Tmem150a, Tmem38b, Tmem70, Tmod3, Tpp1, Tram1, Trim28, Trir, Tsc22d1,
Tspo, Ttr, Tymp, U2af2, Ubp1, Ubr4, Ugp2, Ugt2b5, Uox, Uqcrb, Vamp8, Vkorc1, Vmp1, Vps26a, Vps54, Vtn, Wdtc1, Xbp1, Ybx1, Yipf3, Zc3h14, Zfand6, Zfp598, Zfpm1

Study: GSE1468
